CPC015 A549 24H-cilostazol-10.0
Homo sapiens, Enrichr library LINCS L1000 Chem Pert

Set type: genes differentially expressed after treatment with a drug or compound
Resource: https://clue.io/

Up-regulated or higher (32):
- ABHD2 (abhydrolase domain containing 2, acylglycerol lipase)
- ABL1 (ABL proto-oncogene 1, non-receptor tyrosine kinase)
- AK2 (adenylate kinase 2)
- ALDOB (aldolase, fructose-bisphosphate B)
- AMZ2 (archaelysin family metallopeptidase 2)
- APC (APC regulator of Wnt signaling pathway)
- ATP6V0C (ATPase H+ transporting V0 subunit c)
- ATP6V0E1 (ATPase H+ transporting V0 subunit e1)
- ATXN7L1 (ataxin 7 like 1)
- BET1 (Bet1 golgi vesicular membrane trafficking protein)
- CALM1 (calmodulin 1)
- CDH17 (cadherin 17)
- CDK1 (cyclin dependent kinase 1)
- CHERP (calcium homeostasis endoplasmic reticulum protein)
- CLCNKB (chloride voltage-gated channel Kb)
- CLN5 (CLN5 lysosomal BMP synthase)
- COCH (cochlin)
- DCUN1D4 (defective in cullin neddylation 1 domain containing 4)
- DHRS12 (dehydrogenase/reductase 12)
- DLK2 (delta like non-canonical Notch ligand 2)
- DRAP1 (DR1 associated protein 1)
- EPHB2 (EPH receptor B2)
- FYN (FYN proto-oncogene, Src family tyrosine kinase)
- HRH3 (histamine receptor H3)
- IFNA2 (interferon alpha 2)
- NRG1 (neuregulin 1)
- PCLAF (PCNA clamp associated factor)
- PLEKHH3 (pleckstrin homology, MyTH4 and FERM domain containing H3)
- PNLIPRP2 (pancreatic lipase related protein 2 (gene/pseudogene))
- RARB (retinoic acid receptor beta)
- SOS2 (SOS Ras/Rho guanine nucleotide exchange factor 2)
- TDRD3 (tudor domain containing 3)

Down-regulated or lower (48):
A4GALT, KLHL20, COPS7B, CD7, SSTR3, ZNF862, KCNA6, EDA2R, ZNF83, NSUN6, SLC22A1, PNMA2, RAB4A, ITCH, IPO9, IPO7, KIF5C, AP1S1, XK, PIGH, PLXNA1, PROM1, APOC1, ZNF821, GRM2,
PLXDC1, ATP5F1D, GJD2, LIN7A, ANK2, SLC3A2, MAP3K4, RAI14, IL17RC, CXXC1, RFPL2, BTD, AFG3L2, ASAP2, ARHGEF18, TASOR, DDX31, RGS5, MFNG, BMAL1, CCHCR1, NR3C1, RPL18
